CPC018 SKB 24H-pimozide-10.0
Homo sapiens, Enrichr library LINCS L1000 Chem Pert

Set type: genes differentially expressed after treatment with a drug or compound
Resource: https://clue.io/

Up-regulated or higher (33):
NR0B1, HDC, XPNPEP2, EPM2A, ABCA6, ZNF287, EPN2, RB1, ACSL5, ETHE1, DEFB1, CRTAP, DEXI, CFAP410, CCL5, KCNJ12, GYG2, NAXD, COL1A1, NR0B2, CPOX, SOX11, CLCNKB, ATP6V0C, GOSR2,
EHMT1, RUVBL1, LHCGR, MVB12B, NOS3, RPA2, KIAA0753, GMNN

Down-regulated or lower (79):
ABCF2 ACSBG1 ACYP2 ADGRL4 ADO AOAH APMAP APRT ARHGAP28 ATF4 ATG4A AURKA BAD BAP1 BCAT2 BLK BTBD3 BTD CACNB2 CALML4 CASP1 CASP2 CCDC25 CCDC81 CCR1
CD24 CD7 CDC14A CDC14B CDH6 CDKN2D CHP2 CIAO1 CILP COIL COLGALT2 DCAF8 DLC1 DLG3 DNAH17 DNAJC6 DOCK6 ENPP1 EXT1 GFPT1 GM2A GPR65 HAB1 HADHA HLA-DRA
HNRNPA3 HTR3A IL22RA1 INSIG1 ISG20 ITSN2 JUN KLF3-AS1 MYL9 NALF2 NPHS1 NPHS2 NPY NRCAM NRSN2 NRTN P2RY14 POLB PPID PTGDR RETREG2 RNMT TASOR TCF3 TESK1
TIMM17B TMEM230 USP6NL ZNF821
